Gene list: Evolutionarily-Conserved Wnt3 Sp5 Hydra GSE121317 5
Species: Homo sapiens
Database: Enrichr library RNAseq Automatic GEO Signatures Human
Study: GSE121317
Set type: genes differentially expressed between conditions of a GEO RNA-seq study

Up-regulated or higher (250):
AC002398.9, AC007192.4, AC009487.6, AC098614.2, ADPRM, AGAP10P, AGTR1, AIDA, AKAP7, AL365181.1, ALKBH6, ANAPC4, ANKRD23, ANKRD29, ANKRD37, ANKS1B, ANXA2, AP1S2, ARHGAP19-SLIT1, ARHGAP42, ARMCX2, ASAH2B, ATG12, BCL11B, BCO2,
BDH2, BNIP3, BTF3L4, C5AR1, CADM2, CCDC121, CCDC148, CD37, CD47, CDO1, CENPN, CERKL, CERS4, CFAP74, CH17-472G23.2, CIAO2A, CLDN11, CNOT9, CNPY4, COA5, CPQ, CPZ, CRACR2B, CTD-2583A14.11, CYB5B,
CYP4V2, DCUN1D3, DEPDC7, DNASE1L1, DPYSL2, DUSP15, EDNRB, EEF1AKMT3, ENPP1, ERGIC2, EVA1C, F8A3, FAM151B, FAM177A1, FARSB, FBXL2, FBXO25, FBXO4, FDX1, FEZ2, GALM, GCFC2, GCH1, GJB2, GNG2,
GNG4, GOLGA7B, GPRC5A, GSDME, GTF2IP4, GYPC, H4C5, HERC6, HLA-DMB, HOGA1, HOXA1, HOXC5, HPCA, HPGD, HSPA1A, HTRA1, IDNK, IGF2, IGFBP7, ING2, IRX5, ISM1, KCNJ8, KCNK13, KLHL41,
LAMTOR3, LAT, LIN7A, LIN7B, LIN7C, LPAR3, LPCAT4, LRRC9, LRRIQ3, LTK, LY6G6D, LYPD6B, MAK16, MAN1C1, MAP2K6, MAP4K1, MARVELD2, MCTP1, MCUR1, MDGA1, MEF2B, METTL15, MIMS1, MMAA, MMD,
MSMO1, MTCO3P12, MTCYBP18, MTHFS, MTMR11, MTRNR2L12, MTRNR2L6, MTRNR2L8, NDUFAF5, NFS1, NPFFR1, NPIPA2, NT5DC1, NUDCD2, NUDT9, NUP62CL, NXT2, OR7D2, OSGIN1, PCGF5, PDX1, PGBD2, PIGB, PJVK, PLAAT1,
POFUT3, POGLUT2, POLE2, POPDC2, PORCN, PPIL6, PRKG2, PRUNE1, PTENP1, PTS, RAB21, RAB26, RAB9A, RALB, RAP1GAP, RBM45, RCAN3, REEP3, RFTN2, RGS9, RIBC1, RNASE4, RNF135, RP11-234A1.1, RP11-286N22.8,
RP11-345P4.6, RP11-347C12.1, RP11-466H18.1, RP11-697E2.6, RP11-762I7.5, RP11-793H13.10, RPL3L, RPL7P9, RRAGD, RUMY4, RYR3, SCIN, SDCBP, SH3BGRL, SHD, SINHCAFP3, SLC10A4, SLC16A4, SLC18A2, SLC25A48, SLC25A51, SLC39A9, SLC67A1, SLCO6A1, SMN1,
SNCAIP, SNTB1, SPAG8, SPATA6L, SPINK2, SSBP2, ST6GALNAC2, ST8SIA5, STING1, STON2, STYK1, SUGCT, SYN1, SYNGR3, SYS1-DBNDD2, TAF9B, TAMALIN, TATDN3, TIMM23B, TIMP3, TIPIN, TMEM163, TMEM191A, TMEM248, TMEM50B,
TMTC4, TPGS1, TPMT, TRIQK, TSPAN7, UBE2E2, UBE2I, UGP2, ULBP2, UNC13A, USP44, VAMP3, VCPKMT, WNT3A, WNT7B, WSB2, YPEL5, ZDHHC2, ZNF17, ZNF180, ZNF277, ZNF321P, ZNF404, ZNF433, ZNG1A

Down-regulated or lower (250):
ABHD8, AC008522.1, AC013264.1, AC068533.7, AC073333.1, ACAD10, ACTR3C, ADAP1, ADCYAP1R1, AGAP12P, AK8, AL023806.1, AL589743.1, ALPK3, AMH, ANKRD20A5P, ANKRD34B, ARHGAP39, ARSA, ARVCF, AS3MT, ASPNAT, ATG2A, ATP6V1G2-DDX39B, BCAM,
BCAR1, BORCS8-MEF2B, BRME1, C11orf65, C1orf54, C1QTNF3-AMACR, C4A, CAMK2B, CAND2, CARMIL3, CATSPERH, CC2D1A, CCDC89, CDK3, CGN, CH17-64J14.4, CH507-42P11.8, CH507-9B2.1, CHST11, CHTF18, CIMAP1B, CIZ1, CLIP3, CMIP, CNOT3,
COL13A1, COL19A1, COL6A4P1, COLGALT2, CRACR2A, CROCC, CTB-52I2.4, CTD-2207O23.12, DASS-161H22.6, DISP3, DNAH10, DOK1, EEF1A1P19, EEF1A1P6, ELL, EMILIN3, EPHA2, EPHB3, ERF, FAM184B, FAM193B, FAM229A, FAM53A, FBXL19, FBXO41,
FCGBP, FERP1, FLT4, FURIN, GDF9, GIGYF1, GNL3LP1, GOLGA2P5, GOLGA8K, GPR35, GPRASP1, GRIN3B, GRK2, H1-0, H4C8, HHAT, HSD17B1P1, HSP90AB2P, HSPA12B, HTR7P1, ICAM5, IGLV1-51, IL17RC, INPP4B, IRF8,
ITPRIPL2, IZUMO1, KANK1, KCNC3, KCNJ12, KCNN2, KCTD11, KIFC2, KLC2, KLF15, KLLN, KRABD2, LA16C-306E5.2, LAMA5, LEAP2, LRCH4, LRRC37A9P, LRRC66, LYNX1, MACROD2, MAK, MAN2B1, MAP3K10, MAP3K6, MAST1,
MATCAP1, MRC2, MS4A4E, MST1P2, MTO1, MTUS2, MYLK3, MYO15A, N4BP3, NACC1, NEK11, NHLH2, NLRC5, NPC1L1, NPHP3-ACAD11, NPY1R, NRG2, NUS1P2, NUTM2A, OLFM2, OTUD7B, P2RY8, PAX3, PCDHGA11, PEX6,
PHRF1, PIDD1, PLEC, PLXNB2, PMS2P7, POLD1, POLD4, POLR3C, PPAN-P2RY11, PPFIBP2, PPP1R37, PROB1, QRFPR, RBM10, RBM14-RBM4, RBM38, RCOR2, RFX2, RNASEL, RNF44, RP1-27O5.3, RP11-108K14.8, RP11-12A20.7, RP11-145E5.5, RP11-343C2.11,
RP11-371A22.1, RP11-434D2.9, RP11-468E2.2, RP11-474G23.1, RP11-47I22.4, RP11-603B24.2, RP11-613M10.8, RP13-726E6.2, RP4-583P15.15, RUSF1, RYR2, SBSPON, SCRIB, SDAD1P1, SECISBP2, SEMA3G, SEMA6C, SESN2, SGSM3, SLC16A8, SLC49A3, SLC67A2, SLC9A1, SLFNL1, SMOX,
SORD2P, SPDYE2B, SPDYE3, SPDYE6, SPSB1, SPTBN5, STAB1, STK11, STX16-NPEPL1, TANGO6, TAS1R3, TBC1D2, TFPI, TIGD2, TMEM213, TMEM63B, TMEM79, TNFSF13, TOB2P1, TONSL, TRPM6, TSPAN17, TVP23C, UPF1, VARS1,
WASH7P, WDR24, WDR97, WNK2, WWP2, ZBTB14, ZBTB7B, ZDHHC11, ZFP41, ZNF132, ZNF137P, ZNF30, ZNF304, ZNF319, ZNF331, ZNF382, ZNF429, ZNF438, ZNF540, ZNF550, ZNF577, ZNF707, ZNF768, ZNF79, ZSWIM9
